WDR43
Homo sapiens, CM4AI KOLF21J CRISPRi Gene Perturbation Atlas, Harmonizome

Up-regulated genes (139):
- ZNF567 (zinc finger protein 567)
- CA12 (carbonic anhydrase 12)
- NAA30 (N-alpha-acetyltransferase 30, NatC catalytic subunit)
- B3GAT1 (beta-1,3-glucuronyltransferase 1)
- MAP6 (microtubule associated protein 6)
- DGCR8 (DGCR8 microprocessor complex subunit)
- TMEM169 (transmembrane protein 169)
- KIAA0040 (KIAA0040)
- CRACR2A (calcium release activated channel regulator 2A)
- PLEKHH2 (pleckstrin homology, MyTH4 and FERM domain containing H2)
- NR1H3 (nuclear receptor subfamily 1 group H member 3)
- SOCS4 (suppressor of cytokine signaling 4)
- MEF2D (myocyte enhancer factor 2D)
- ADGRG2 (adhesion G protein-coupled receptor G2)
- DEDD2 (death effector domain containing 2)
- PDZD2 (PDZ domain containing 2)
- PNMA8B (PNMA family member 8B)
- GTF3C4 (general transcription factor IIIC subunit 4)
- H2BC9 (H2B clustered histone 9)
- BAP1 (BRCA1 associated deubiquitinase 1)
- POPDC1 (popeye domain cAMP effector 1)
- MAPKAPK3 (MAPK activated protein kinase 3)
- GRIA1 (glutamate ionotropic receptor AMPA type subunit 1)
- PYGB (glycogen phosphorylase B)
- GLA (galactosidase alpha)
- FPGT (fucose-1-phosphate guanylyltransferase)
- NR2C2 (nuclear receptor subfamily 2 group C member 2)
- CHDH (choline dehydrogenase)
- ETV3 (ETS variant transcription factor 3)
- RIGI (RNA sensor RIG-I)
- COL2A1 (collagen type II alpha 1 chain)
- WNT2B (Wnt family member 2B)
- VWC2 (von Willebrand factor C domain containing 2)
- NGDN (neuroguidin)
- MFSD12 (major facilitator superfamily domain containing 12)
- EME1 (essential meiotic structure-specific endonuclease 1)
- CSGALNACT1 (chondroitin sulfate N-acetylgalactosaminyltransferase 1)
- ARAF (A-Raf proto-oncogene, serine/threonine kinase)
- MAP9 (microtubule associated protein 9)
- LAYN (layilin)
- YME1L1 (YME1 like 1 ATPase)
- ATP6V1C2 (ATPase H+ transporting V1 subunit C2)
- SPATA13 (spermatogenesis associated 13)
- ANKS1B (ankyrin repeat and sterile alpha motif domain containing 1B)
- COL16A1 (collagen type XVI alpha 1 chain)
- RUSC2 (RUN and SH3 domain containing 2)
- TMCC2 (transmembrane and coiled-coil domain family 2)
- GNS (glucosamine (N-acetyl)-6-sulfatase)
- PTBP3 (polypyrimidine tract binding protein 3)
- RIN2 (Ras and Rab interactor 2)
- SH2B3 (SH2B adaptor protein 3)
- ANKRD29 (ankyrin repeat domain 29)
- AFTPH (aftiphilin)
- NUP98 (nucleoporin 98 and 96 precursor)
- ACOX1 (acyl-CoA oxidase 1)
- ZBTB47 (zinc finger and BTB domain containing 47)
- NKD2 (NKD inhibitor of Wnt signaling pathway 2)
- OLFML2B (olfactomedin like 2B)
- MYEF2 (myelin expression factor 2)
- SIGIRR (single Ig and TIR domain containing)
- PPID (peptidylprolyl isomerase D)
- MTUS2 (microtubule associated scaffold protein 2)
- TIMM10B (translocase of inner mitochondrial membrane 10B)
- YAF2 (YY1 associated factor 2)
- PNO1 (partner of NOB1 homolog)
- STIM1 (stromal interaction molecule 1)
- C1QTNF6 (C1q and TNF related 6)
- ZNF345 (zinc finger protein 345)
- TARS3 (threonyl-tRNA synthetase 3)
- RIMS1 (regulating synaptic membrane exocytosis 1)
- PPARGC1B (PPARG coactivator 1 beta)
- PC (pyruvate carboxylase)
- HMGA2 (high mobility group AT-hook 2)
- CLDN15 (claudin 15)
- ZDHHC23 (zDHHC palmitoyltransferase 23)
- TTC5 (tetratricopeptide repeat domain 5)
- CIZ1 (CDKN1A interacting zinc finger protein 1)
- P3H1 (prolyl 3-hydroxylase 1)
- BATF2 (basic leucine zipper ATF-like transcription factor 2)
- HEY2 (hes related family bHLH transcription factor with YRPW motif 2)
- NRXN2 (neurexin 2)
- PLCL1 (phospholipase C like 1 (inactive))
- JMJD7 (jumonji domain containing 7)
- ZNF697 (zinc finger protein 697)
- PRDM15 (PR/SET domain 15)
- ZNF180 (zinc finger protein 180)
- PRSS8 (serine protease 8)
- SLC45A1 (solute carrier family 45 member 1)
- DPCD (deleted in primary ciliary dyskinesia homolog (mouse))
- CTHRC1 (collagen triple helix repeat containing 1)
- SLCO5A1 (solute carrier organic anion transporter family member 5A1)
- NKAIN3 (sodium/potassium transporting ATPase interacting 3)
- NPHP4 (nephrocystin 4)
- TAPT1 (transmembrane anterior posterior transformation 1)
- SYT1 (synaptotagmin 1)
- ZNF689 (zinc finger protein 689)
- QTGAL (queuosine-tRNA galactosyltransferase)
- RAB5B (RAB5B, member RAS oncogene family)
- MYO5C (myosin VC)
- MAMDC2 (MAM domain containing 2)
- RBM6 (RNA binding motif protein 6)
- DLG5 (discs large MAGUK scaffold protein 5)
- NUP153 (nucleoporin 153)
- POLR3C (RNA polymerase III subunit C)
- NFKBIA (NFKB inhibitor alpha)
- TUBE1 (tubulin epsilon 1)
- DPYSL2 (dihydropyrimidinase like 2)
- SLC35G2 (solute carrier family 35 member G2)
- GLRA2 (glycine receptor alpha 2)
- DGLUCY (D-glutamate cyclase)
- SLC14A2 (solute carrier family 14 member 2)
- KLC4 (kinesin light chain 4)
- ANO4 (anoctamin 4)
- DEPDC5 (DEP domain containing 5, GATOR1 subcomplex subunit)
- ZNF692 (zinc finger protein 692)
- UPP1 (uridine phosphorylase 1)
- TM9SF2 (transmembrane 9 superfamily member 2)
- ZNF391 (zinc finger protein 391)
- PYROXD1 (pyridine nucleotide-disulphide oxidoreductase domain 1)
- ZNF740 (zinc finger protein 740)
- PRKAB1 (protein kinase AMP-activated non-catalytic subunit beta 1)
- PPM1N (protein phosphatase, Mg2+/Mn2+ dependent 1N (putative))
- CHMP4C (charged multivesicular body protein 4C)
- BCHE (butyrylcholinesterase)
- BUB1B-PAK6 (BUB1B-PAK6 readthrough)
- ZBTB2 (zinc finger and BTB domain containing 2)
- HSD17B8 (hydroxysteroid 17-beta dehydrogenase 8)
- BMPR2 (bone morphogenetic protein receptor type 2)
- IL23R (interleukin 23 receptor)
- ADAT1 (adenosine deaminase tRNA specific 1)
- TMX4 (thioredoxin related transmembrane protein 4)
- PTPN23 (protein tyrosine phosphatase non-receptor type 23)
- SPON1 (spondin 1)
- RGPD5 (RANBP2 like and GRIP domain containing 5)
- WWOX (WW domain containing oxidoreductase)
- CNPPD1 (cyclin Pas1/PHO80 domain containing 1)
- ANAPC13 (anaphase promoting complex subunit 13)
- EFNB2 (ephrin B2)
- ZKSCAN8 (zinc finger with KRAB and SCAN domains 8)
